Lovastatin-1500 mg/kg in Corn Oil-Rat-Kidney-3d
Rattus norvegicus, Enrichr library DrugMatrix

Set type: genes differentially expressed in rat or human cells and tissues after a compound
Resource: https://ntp.niehs.nih.gov/drugmatrix/

Up-regulated or higher (281):
Abhd17c, Abt1, Acaa1b, Acaa2, Acadl, Acadm, Acads, Acadvl, Acat1, Acsl1, Acsl4, Acy1, Acyp1, Adtrp, Afg3l2, Auh, Ahcy, Akr7a3, Anxa1, Aspa, Atp5f1c, Atp5f1d, Atp5mc2, Atp6v0b, Atp6v0e2,
Atp6v1f, Atp6v1h, Baz1b, Bbs2, Bcas2, Bckdhb, Bdh2, Bola1, Btf3, C1qc, Ca2, Ca3, Calb1, Cbr4, Ccn2, Ccni, Cdkn1c, Cdo1, Cdv3l1, Cebpd, Chd1l, Ciao2a, Cib1, Clcnka, Cmbl,
Cnn3, Comt, Cope, Cox5a, Cox7a2l, Cpa3, Cpq, Cpt1a, Crb3, Cryab, Cstb, Ctsh, Cyp2e1, Cyp51, Dao, Dcn, Dcxr, Ddi2, Decr1, Depp1, Derl1, Dis3l, Dnaja2, Dpm2, Dpys,
Echs1, Eci3, Ehhadh, Emc3, Ephx2, Eps8, Erlin1, Espn, Ethe1, Etnk1, Fam180a, Farsb, Fbxo9, Folr1, Fst, Fxyd2, G3bp2, G6pc1, Gadd45a, Gamt, Gbe1, Gclm, Ggh, Glyatl2, Gng13,
Gnmt, Gpx2, Gpx3, Grpel1, Gstp1, Gucy1b2, Guk1, Haao, Hacl1, Hadh, Hadhb, Hdac6, Herpud1, Hpgd, Hspa8, Hspe1, Ibsp, Idi1, Ifrd1, Immt, Inmt, Irf7, Jade1, Kank1, Kcna2,
Kdelr1, Kgd4, Khk, Kmt5a, Lage3, Lamtor2, Ldhal1, Ldhb, Lgals8, Lhpp, LOC690109, Lyz2, Macrod1, Manf, Marchf6, Mat2b, Mccc1, Mcee, Mcrip2, Mepce, Mgst1, Mif, Mrpl9, Mrps23, Mrps25,
Mrps35, Msmo1, Msrb1, Mtch2, Mtmr11, Nap1l4, Naxd, Ndufa10l1, Ndufb10, Ndufb7, Ndufb8, Ndufs7, Ndufv2, Nit2, Nme2, Nob1, Npc2, Nprl2, Nr1h4, Ntmt1, Nudt14, Nudt4, Oas1k, Oplah, Osgin1,
Pacsin2, Pbld1, Pccb, Pck1, Pdlim4, Per1, Pex5, Pfdn5, Pgap6, Pkib, Pklr, Pmvk, Pnrc2, Ppp1ca, Ppp1r1b, Prodh1, Prodh2, Psma2, Psma4, Psmb7, Psmc2, Psmd12, Psme1, Ptpn18, Pyroxd2,
Rab11a, Rab17, Rab29, Rab5if, Rbm39, Ren, RGD1561181, RGD1565157, Rita1, Rpl10, Rpl23, Rpl32, Rpl39, Rps10, Rps11, Rps15, Rps20, Rrp7a, Rtl8a, S100a4, Sae1, Samm50, Sar1b, Sdhb, Selenbp1,
Serping1, Shisa5, Sik1, Slc25a25, Slc25a33, Slc39a13, Slc45a3, Slc4a4, Snn, Snrpel1, Spcs3, Stmp1, Stn1, Sub1, Sult1c2a, Tagln2, Tbca, Tff3, Thnsl2, Timm8a1, Tln2, Tm9sf4, Tmem176a, Tmem223, Tmem252,
Tmub1, Tnfsf12, Tprg1l, Trap1, Trappc6a, Trmt2a, Tsc22d3, Tsku, Txndc12, Txndc15, Tyrobp, Ube2b, Ubl3, Ubxn6, Ugdh, Uqcrc2, Urod, Use1, Usp18, Utp3, Vamp4, Vnn1, Vps51, Washc3, Wbp2,
Wdr11, Wdr13, Yrdc, Ywhah, Zfp36, Zfp746

Down-regulated or lower (319):
Csde1 Nr2f6 Pttg1ip Plpp2 Bex3 Snw1 Gldc Nrbp2 Uqcrh Col6a3 Col18a1 Ltbp4 Cdc42 Pah Polr2f Dnajc15 Txn1 Ctbp1 Apoo Ehd1 Qki Calm2 Acta2 Mag Phpt1
Clpx Cotl1 Sf3b2 Umod Ankib1 Rfk Rpl6 Inhbe Eif4e Ddc Nptxr Ncbp1 Ap2m1 Actl6a Cept1 Gc Defb1 Gal Adprs Mfn1 Epcam Psat1 Htra1 Psmd2 Pdcd6ip
Hsbp1 Churc1 Hsd11b2 Memo1 LOC302085 Prpsap2 Wdr1 Med25 Itm2c Calm3 Atp5po Fbxw5 Slc25a4 C17h6orf62-ps1 Cryz Sypl1 Edf1 Banf1 Gsta2 Pgk1 Tubb5 Tmem248 Lsm10 Pdia3 Lmcd1
Ptgds Ube2e2 Hmga2 Irak2 Phldb1 Neu1 Maf RGD1564906 Slc19a1 Pitpnb Flna Bkgd Slc25a10 Tmed10 Fem1b Gabarap Tubb4b Plekhb2 Fbln5 Cycs Rb1 Rhcg Prss8 Ipmk C13h1orf115
Ptpa Rida Gatad1 Tmem256 Ermard Apcs Cd63 Src Rnf10 Park7 Smad5 Atg12 Cfl1 Igsf11 Abhd14b Aadat Esd Igfbp5 Ndrg1 Dio1 Arl2bp Galnt11 Ctsd Tcp1 Chmp6
Psmd4 Pabir1 Mpc1 Sod1 Gk Pllp Pts Arf4 Bach1 Thada Txnip Kmt2b Bpgm Mbd3 Dpp7 Slc37a4 Ndufb5 Cbs Mtmr4 Tnc Slc6a8 Prdx2 Pnp Mrps16 Csad
Tmpo Mrpl41 Cox18 Spp2 Tacr1 Tgm2 Apoe Nedd8 Cyb5a Eif4g2 Baat Cltc Mrpl30 Jam2 Rbm8a Ankrd46 Rangrf Cggbp1 Rybp Sptbn1 Mrpl18 RT1-Da Rps17 Rbpms2 Akr1a1
Tuba1b Plac8 Pdzk1ip1 Adss2 Mdh2 Nfe2l2 Tmt1a Dus1l Ivns1abp Stmn1 Ppp2r1b Hao2 Cmpk1 Smpd1 Gclc Maf1 Vdac2 Adora3 Zfp469 Palm2akap2 Gstt3 C18h18orf32 Pecr Stip1 Kiaa1191
Ak2 Mrpl28 Iah1 Sparc Vamp5 Pawr Sdcbp Atp1b1 Mxd4 Rps19 Hand1 Pdk2 Fibp Mtss1 Polr1h Pgrmc1 Ip6k1 Nlgn2 Numa1 Atp5mf Gatm Papola Zfp142 Pkig Sumo3
Hrg Ccdc47 Tpp1 Laptm4b Bud31 Abhd14a Phb2 Puf60 Marf1 Ncaph2 Slc25a3 Nrep Papolb Sesn1 Rbbp7 Popdc2 Sfrp2 Enpep Tmlhe Tsen34 Dusp7 Eef1b2 Dlat Tpt1 Upb1
Uckl1 Slc27a2 Mrpl17 Vps25 Rpsa Ctdsp1 Ptprj Tollip Cxxc5 Pgam1 Acp2 Slc6a18 Dhrs3 Tpcn1 UGT1A6 Glb1 Coprs Selenop Prmt2ip Camk2n1 Bri3 Rpl10a Slc38a2 Tpm4 Grn
Ranbp1 Patz1 Arid2 Ankrd10 Slc17a5 Osbpl9 Dnmt1 Lrp2 Nup35 Sert1 Add3 Calml4 Fhl2 Vps4a Tmed2 Agxt2 Atp5mc3 Cxcl12 Glmp Ebp Nedd4 Dync1li2 Rbis Prdx1 Nit1
Mrfap1 Glod5 Slc3a1 Me1 Eif5 Tns1 Gsta3 Snapin Lrpap1 Rexo2 Lamp1 Vps29 Bzw1 Cox7b Rack1 Psph P4hb Rnf5 Fbp1
